Organism: Homo sapiens
Source: Harmonizome dataset Tahoe Therapeutics Tahoe 100M Perturbation Atlas
Set type: drug perturbation
Association: gene-drug perturbation associations by differential expression of gene following drug perturbation
Measurement: gene expression by RNA-seq

Increased expression (100):
- IGFBP3 (insulin like growth factor binding protein 3)
- AKAP12 (A-kinase anchoring protein 12)
- SERPINE1 (serpin family E member 1)
- GAPDH (glyceraldehyde-3-phosphate dehydrogenase)
- POLR2A (RNA polymerase II subunit A)
- IGFBP5 (insulin like growth factor binding protein 5)
- HLA-A (major histocompatibility complex, class I, A)
- STC1 (stanniocalcin 1)
- FTH1 (ferritin heavy chain 1)
- LOX (lysyl oxidase)
- PITPNC1 (phosphatidylinositol transfer protein cytoplasmic 1)
- MAGI2 (membrane associated guanylate kinase, WW and PDZ domain containing 2)
- HMGA2 (high mobility group AT-hook 2)
- KALRN (kalirin RhoGEF kinase)
- PPP1R15A (protein phosphatase 1 regulatory subunit 15A)
- TLN1 (talin 1)
- RABGEF1 (RAB guanine nucleotide exchange factor 1)
- GOLGA4 (golgin A4)
- P4HA1 (prolyl 4-hydroxylase subunit alpha 1)
- C1S (complement C1s)
- MYLK (myosin light chain kinase)
- CEMIP (cell migration inducing hyaluronidase 1)
- SAMD4A (sterile alpha motif domain containing 4A)
- PTGS2 (prostaglandin-endoperoxide synthase 2)
- SPTY2D1 (SPT2 chromatin protein domain containing 1)
- HSP90B1 (heat shock protein 90 beta family member 1)
- TPM3 (tropomyosin 3)
- GPATCH2L (G-patch domain containing 2 like)
- GYS1 (glycogen synthase 1)
- GDF15 (growth differentiation factor 15)
- IGF2 (insulin like growth factor 2)
- HLA-B (major histocompatibility complex, class I, B)
- RPS6 (ribosomal protein S6)
- NFE2L1 (NFE2 like bZIP transcription factor 1)
- BLZF1 (basic leucine zipper nuclear factor 1)
- SLC14A1 (solute carrier family 14 member 1 (Kidd blood group))
- DOCK5 (dedicator of cytokinesis 5)
- PIK3R3 (phosphoinositide-3-kinase regulatory subunit 3)
- SRRM2 (serine/arginine repetitive matrix 2)
- SFTPA2 (surfactant protein A2)
- SRP54 (signal recognition particle 54)
- COL12A1 (collagen type XII alpha 1 chain)
- TGFBI (transforming growth factor beta induced)
- EGR1 (early growth response 1)
- ARID4B (AT-rich interaction domain 4B)
- GOSR2 (golgi SNAP receptor complex member 2)
- CEMIP2 (cell migration inducing hyaluronidase 2)
- GOLGB1 (golgin B1)
- MAF (MAF bZIP transcription factor)
- P4HB (prolyl 4-hydroxylase subunit beta)
- CALD1 (caldesmon 1)
- CEP95 (centrosomal protein 95)
- SLIT2 (slit guidance ligand 2)
- NOPCHAP1 (NOP protein chaperone 1)
- KCTD8 (potassium channel tetramerization domain containing 8)
- KDELR2 (KDEL endoplasmic reticulum protein retention receptor 2)
- TIGAR (TP53 induced glycolysis regulatory phosphatase)
- TMEM165 (transmembrane protein 165)
- RSL1D1 (ribosomal L1 domain containing 1)
- SCD (stearoyl-CoA desaturase)
- ELL2 (elongation factor for RNA polymerase II 2)
- LHFPL6 (LHFPL tetraspan subfamily member 6)
- NOLC1 (nucleolar and coiled-body phosphoprotein 1)
- COL27A1 (collagen type XXVII alpha 1 chain)
- LGALS12 (galectin 12)
- ARL15 (ARF like GTPase 15)
- ZKSCAN1 (zinc finger with KRAB and SCAN domains 1)
- ENTPD7 (ectonucleoside triphosphate diphosphohydrolase 7)
- ZNF160 (zinc finger protein 160)
- KIF26B (kinesin family member 26B)
- NXN (nucleoredoxin)
- B2M (beta-2-microglobulin)
- NPAS3 (neuronal PAS domain protein 3)
- SGMS1 (sphingomyelin synthase 1)
- FBXL20 (F-box and leucine rich repeat protein 20)
- ABTB2 (ankyrin repeat and BTB domain containing 2)
- SECISBP2 (SECIS binding protein 2)
- VEGFA (vascular endothelial growth factor A)
- LARGE1 (LARGE xylosyl- and glucuronyltransferase 1)
- AHCYL1 (adenosylhomocysteinase like 1)
- MXI1 (MAX interactor 1, dimerization protein)
- SPICE1 (spindle and centriole associated protein 1)
- NUP58 (nucleoporin 58)
- POLH (DNA polymerase eta)
- CA9 (carbonic anhydrase 9)
- PHLDA1 (pleckstrin homology like domain family A member 1)
- SLC31A1 (solute carrier family 31 member 1)
- GNL2 (G protein nucleolar 2)
- SPG7 (SPG7 matrix AAA peptidase subunit, paraplegin)
- WNT5B (Wnt family member 5B)
- HIP1 (huntingtin interacting protein 1)
- ZDHHC14 (zDHHC palmitoyltransferase 14)
- IKBIP (IKBKB interacting protein)
- DNHD1 (dynein heavy chain domain 1)
- PEG10 (paternally expressed 10)
- MMP12 (matrix metallopeptidase 12)
- RND3 (Rho family GTPase 3)
- KIAA1958 (KIAA1958)
- POM121C (POM121 transmembrane nucleoporin C)
- SLC37A3 (solute carrier family 37 member 3)

Decreased expression (100):
- FTL (ferritin light chain)
- HNRNPA2B1 (heterogeneous nuclear ribonucleoprotein A2/B1)
- PDE4D (phosphodiesterase 4D)
- GRB10 (growth factor receptor bound protein 10)
- NLGN1 (neuroligin 1)
- TRIO (trio Rho guanine nucleotide exchange factor)
- FNDC3B (fibronectin type III domain containing 3B)
- ZC3HAV1 (zinc finger CCCH-type containing, antiviral 1)
- GBE1 (1,4-alpha-glucan branching enzyme 1)
- TMSB10 (thymosin beta 10)
- KCNMA1 (potassium calcium-activated channel subfamily M alpha 1)
- KYNU (kynureninase)
- HSPA5 (heat shock protein family A (Hsp70) member 5)
- NDRG1 (N-myc downstream regulated 1)
- DST (dystonin)
- EGFR (epidermal growth factor receptor)
- COL6A3 (collagen type VI alpha 3 chain)
- CXCL8 (C-X-C motif chemokine ligand 8)
- SLC7A11 (solute carrier family 7 member 11)
- MAP4K4 (mitogen-activated protein kinase kinase kinase kinase 4)
- EXT1 (exostosin glycosyltransferase 1)
- ATXN1 (ataxin 1)
- IMMP2L (inner mitochondrial membrane peptidase subunit 2)
- RUNX1 (RUNX family transcription factor 1)
- VCL (vinculin)
- MAP1B (microtubule associated protein 1B)
- SEMA3A (semaphorin 3A)
- PTK2 (protein tyrosine kinase 2)
- TAS2R14 (taste 2 receptor member 14)
- ALCAM (activated leukocyte cell adhesion molecule)
- MACF1 (microtubule actin crosslinking factor 1)
- SEPTIN7 (septin 7)
- PLOD2 (procollagen-lysine,2-oxoglutarate 5-dioxygenase 2)
- WWOX (WW domain containing oxidoreductase)
- ASPH (aspartate beta-hydroxylase)
- SMC4 (structural maintenance of chromosomes 4)
- PTMA (prothymosin alpha)
- ZSWIM6 (zinc finger SWIM-type containing 6)
- RPLP1 (ribosomal protein lateral stalk subunit P1)
- SEMA5A (semaphorin 5A)
- USP34 (ubiquitin specific peptidase 34)
- GARS1 (glycyl-tRNA synthetase 1)
- TXNRD1 (thioredoxin reductase 1)
- LPP (LIM domain containing preferred translocation partner in lipoma)
- PGK1 (phosphoglycerate kinase 1)
- NAMPT (nicotinamide phosphoribosyltransferase)
- NAV2 (neuron navigator 2)
- SBF2 (SET binding factor 2)
- TENM3 (teneurin transmembrane protein 3)
- TPM4 (tropomyosin 4)
- ANLN (anillin, actin binding protein)
- KCTD16 (potassium channel tetramerization domain containing 16)
- FN1 (fibronectin 1)
- TOP2A (DNA topoisomerase II alpha)
- CNOT2 (CCR4-NOT transcription complex subunit 2)
- MBNL1 (muscleblind like splicing regulator 1)
- ASNS (asparagine synthetase (glutamine-hydrolyzing))
- GPC6 (glypican 6)
- AUTS2 (activator of transcription and developmental regulator AUTS2)
- CENPF (centromere protein F)
- SDK1 (sidekick cell adhesion molecule 1)
- NIPBL (NIPBL cohesin loading factor)
- SYT1 (synaptotagmin 1)
- HNRNPH1 (heterogeneous nuclear ribonucleoprotein H1)
- RPL35A (ribosomal protein L35a)
- PALLD (palladin, cytoskeletal associated protein)
- GLIS3 (GLIS family zinc finger 3)
- PTPRD (protein tyrosine phosphatase receptor type D)
- DIAPH3 (diaphanous related formin 3)
- AGAP1 (ArfGAP with GTPase domain, ankyrin repeat and PH domain 1)
- PRELID2 (PRELI domain containing 2)
- ITGB1 (integrin subunit beta 1)
- MYCBP2 (MYC binding protein 2)
- MAML3 (mastermind like transcriptional coactivator 3)
- ANXA2 (annexin A2)
- TEAD1 (TEA domain transcription factor 1)
- RNF213 (ring finger protein 213)
- STK17A (serine/threonine kinase 17a)
- PTPRG (protein tyrosine phosphatase receptor type G)
- MT2A (metallothionein 2A)
- AKT3 (AKT serine/threonine kinase 3)
- AHNAK (AHNAK nucleoprotein)
- MGAT5 (alpha-1,6-mannosylglycoprotein 6-beta-N-acetylglucosaminyltransferase)
- NEDD4 (NEDD4 E3 ubiquitin protein ligase)
- GLCCI1 (glucocorticoid induced 1)
- KCNQ5 (potassium voltage-gated channel subfamily Q member 5)
- CDH12 (cadherin 12)
- HUWE1 (HECT, UBA and WWE domain containing E3 ubiquitin protein ligase 1)
- RPS19 (ribosomal protein S19)
- IFI16 (interferon gamma inducible protein 16)
- RBMS3 (RNA binding motif single stranded interacting protein 3)
- PSD3 (pleckstrin and Sec7 domain containing 3)
- BIRC6 (baculoviral IAP repeat containing 6)
- DYNC1H1 (dynein cytoplasmic 1 heavy chain 1)
- SCMH1 (Scm polycomb group protein homolog 1)
- LDHA (lactate dehydrogenase A)
- RABGAP1L (RAB GTPase activating protein 1 like)
- SPAG9 (sperm associated antigen 9)
- LCORL (ligand dependent nuclear receptor corepressor like)
- ASPM (assembly factor for spindle microtubules)

Gene list: Idarubicin (hydrochloride)_H4
Idarubicin (hydrochloride) perturbation in H4 cell line (Tahoe Therapeutics)
